Organism: Homo sapiens
Source: Enrichr library LINCS L1000 Chem Pert
Set type: genes differentially expressed after treatment with a drug or compound
Resource: https://clue.io/

Up-regulated or higher (69):
- ABCE1 (ATP binding cassette subfamily E member 1)
- ADCY2 (adenylate cyclase 2)
- ADCYAP1 (adenylate cyclase activating polypeptide 1)
- ADH5 (alcohol dehydrogenase 5 (class III), chi polypeptide)
- ALG12 (ALG12 alpha-1,6-mannosyltransferase)
- AOX1 (aldehyde oxidase 1)
- APOE (apolipoprotein E)
- ARHGAP11A (Rho GTPase activating protein 11A)
- ARID5B (AT-rich interaction domain 5B)
- ASCL3 (achaete-scute family bHLH transcription factor 3)
- ASMTL (acetylserotonin O-methyltransferase like)
- ATP2B1 (ATPase plasma membrane Ca2+ transporting 1)
- AURKA (aurora kinase A)
- BHLHE40 (basic helix-loop-helix family member e40)
- CALM1 (calmodulin 1)
- CCR9 (C-C motif chemokine receptor 9)
- CEP76 (centrosomal protein 76)
- CFH (complement factor H)
- CNDP2 (carnosine dipeptidase 2)
- CPNE6 (copine 6)
- DICER1 (dicer 1, ribonuclease III)
- ENTREP3 (endosomal transmembrane epsin interactor 3)
- ESR1 (estrogen receptor 1)
- FAM234B (family with sequence similarity 234 member B)
- FERMT2 (FERM domain containing kindlin 2)
- FOXC2 (forkhead box C2)
- FOXI1 (forkhead box I1)
- FOXM1 (forkhead box M1)
- GAPDH (glyceraldehyde-3-phosphate dehydrogenase)
- GRIK1 (glutamate ionotropic receptor kainate type subunit 1)
- GUCY1B1 (guanylate cyclase 1 soluble subunit beta 1)
- GUF1 (GTP binding elongation factor GUF1)
- GULP1 (GULP PTB domain containing engulfment adaptor 1)
- GYS1 (glycogen synthase 1)
- H2BC8 (H2B clustered histone 8)
- HLTF (helicase like transcription factor)
- HSPA13 (heat shock protein family A (Hsp70) member 13)
- HSPH1 (heat shock protein family H (Hsp110) member 1)
- IDH1 (isocitrate dehydrogenase (NADP(+)) 1)
- IQGAP1 (IQ motif containing GTPase activating protein 1)
- ITPR1 (inositol 1,4,5-trisphosphate receptor type 1)
- KAT7 (lysine acetyltransferase 7)
- KCNK7 (potassium two pore domain channel subfamily K member 7)
- KHDRBS3 (KH RNA binding domain containing, signal transduction associated 3)
- L1CAM (L1 cell adhesion molecule)
- LAMP5 (lysosome associated membrane protein 5)
- LAX1 (lymphocyte transmembrane adaptor 1)
- LIG3 (DNA ligase 3)
- MAP2K2 (mitogen-activated protein kinase kinase 2)
- MEIS3P1 (Meis homeobox 3 pseudogene 1)
- MELK (maternal embryonic leucine zipper kinase)
- MTMR7 (myotubularin related protein 7)
- MVB12B (multivesicular body subunit 12B)
- NBR1 (NBR1 autophagy cargo receptor)
- NCK2 (NCK adaptor protein 2)
- NCR3 (natural cytotoxicity triggering receptor 3)
- NVL (nuclear VCP like)
- OSGIN1 (oxidative stress induced growth inhibitor 1)
- PCGF2 (polycomb group ring finger 2)
- PPP2R5D (protein phosphatase 2 regulatory subunit B'delta)
- PROS1 (protein S)
- PRY (PTPN13 like Y-linked)
- SH3BP5 (SH3 domain binding protein 5)
- SMC1A (structural maintenance of chromosomes 1A)
- SORBS3 (sorbin and SH3 domain containing 3)
- SPAG7 (sperm associated antigen 7)
- STK10 (serine/threonine kinase 10)
- TANC2 (tetratricopeptide repeat, ankyrin repeat and coiled-coil containing 2)
- UBQLN2 (ubiquilin 2)

Down-regulated or lower (24):
- BRCA2 (BRCA2 DNA repair associated)
- ANKLE2 (ankyrin repeat and LEM domain containing 2)
- KEAP1 (kelch like ECH associated protein 1)
- ACTB (actin beta)
- CNN3 (calponin 3)
- STAT5B (signal transducer and activator of transcription 5B)
- OXCT1 (3-oxoacid CoA-transferase 1)
- UBE3B (ubiquitin protein ligase E3B)
- ADCK2 (aarF domain containing kinase 2)
- ASGR2 (asialoglycoprotein receptor 2)
- CYP3A43 (cytochrome P450 family 3 subfamily A member 43)
- CDH18 (cadherin 18)
- GFI1B (growth factor independent 1B transcriptional repressor)
- DDX19A (DEAD-box helicase 19A)
- ELOC (elongin C)
- NPR2 (natriuretic peptide receptor 2)
- GUCY1A2 (guanylate cyclase 1 soluble subunit alpha 2)
- DAXX (death domain associated protein)
- GAP43 (growth associated protein 43)
- BABAM2 (BRISC and BRCA1 A complex member 2)
- ATP6V1D (ATPase H+ transporting V1 subunit D)
- GORASP2 (golgi reassembly stacking protein 2)
- FKBP4 (FKBP prolyl isomerase 4)
- ATOX1 (antioxidant 1 copper chaperone)

Set: CPC014 MCF7 24H-s1172-10.0
